Organism: Homo sapiens
Source: Harmonizome dataset Tahoe Therapeutics Tahoe 100M Perturbation Atlas
Set type: drug perturbation
Association: gene-drug perturbation associations by differential expression of gene following drug perturbation
Measurement: gene expression by RNA-seq

Increased expression (100):
TMSB10, NDRG1, MYH9, LOC112694756, MT2A, PLEC, SRRM2, SEMA4B, ARGLU1, TNIP1, MCL1, SMAD3, PTPRJ, PTMA, FAM13A, EEF2, MSN, KRT18, RPL3, SEC61G, GNPDA1, HSPA8, IGFBP3, ACTG1, RPL35A,
LAMC2, GRB10, SLCO4A1, HYOU1, ITGB1, CEMIP, MACF1, NFKBIZ, KCNMA1, ANKRD11, GRAMD1B, GSK3B, GUK1, MAP4K4, SMTN, HIVEP2, HNRNPA2B1, SLC2A1, LAMB3, TSC22D2, HNRNPU, KMT2D, FTL, RPL37, KRT8,
HNRNPA1, CSNK1E, PDE8A, GPRC5A, VEGFA, PYGL, THSD4, BHLHE40, FTH1, RPL11, UBA6, APLP2, PKM, DDIT4, EEF1G, NDUFV2, FNDC3B, MXD1, MPRIP, NONO, RPS27, RPL37A, SHB, BCL9L, EIF4A2,
CIB1, ERRFI1, MT1X, S100P, AKAP13, PGK1, RPS17, CAPZA2, ARRDC3, TPM3, PRKAR1A, RPS3, HNRNPH1, SDC1, CDK2AP2, EPHA2, CCNY, ELL2, RPS19, PTPN12, CAP1, ADAM17, SPAG9, RPL23, TBC1D22A

Decreased expression (100):
ERO1A GAPDH TXNRD1 PTGS2 AKR1C1 LRP1B EFNA5 TMTC2 OSMR SLC7A11 ANKHD1 HSPA5 LGALS12 PATJ CANX DNAJC3 STAT1 PARP14 GCLC ASH1L ZBTB20 LRBA CEACAM6 CD55 CCND1
NAMPT SEMA3C EGFR MGST1 ITFG1 SLC38A2 MCTP1 SCD PAPOLA CAV1 AHNAK BRWD1 CTNNA1 MGAT4C LMO7 ABLIM1 CXCL8 RICTOR TAS2R14 SCLT1 ZMYND8 ANKRD10 SP100 FAAH2 EGLN3
NIPBL LPP GPHN USP34 MBD5 BIRC3 GOLGB1 RALGAPA2 JMJD1C ATP1B1 NFE2L2 NR3C1 NCOA7 MON2 RAB1A REL SEC31A ARIH1 KMT2A FNIP1 PDIA3 SEC24D UGGT2 TAF1D UGDH
RIMS2 TMEM263 RAB10 EIF2AK2 TLK1 CEP350 VPS13B TNRC6B GM2A USP53 BZW1 BPTF LRP12 KDM2A EYA2 EHBP1 RIGI PDE4D TPT1 SPDYA NABP1 PPFIA1 SRGAP1 NBEAL1 SMIM14

Gene list: Fumaric acid_NCI-H1573
Fumaric acid perturbation in NCI-H1573 cell line (Tahoe Therapeutics)
